Silenced gene: HTATSF1
Species: Homo sapiens
Database: CM4AI KOLF21J CRISPRi Gene Perturbation Atlas, Harmonizome

Up-regulated genes (275):
TFAP4 PDCD4 HTR6 CIDEA TZMP1 KCNA2 PLCD4 PNMA5 PES1 ABI2 ZNF575 GAS7 LYPD4 LVRN H3C7 GZMM C19orf38 CD6 MINDY4B SLC26A7 DRP2 GPR151 INCA1 CARD18 CSAG2
RAD21L1 ACRBP NCF2 SDS PARVA GPR75-ASB3 MOBP ERH C1QTNF7 IL4 ANXA13 SLC2A7 FAM131C THTPA SMC1A CENPV DEPTOR ESM1 TTC39A VTI1B OR56A3 TMEM275 NPIPB8 CDC123 RASSF10
BTNL8 GSTO1 TTC9B ZNF705D PRDM14 HGD CD86 CD151 OR3A3 TMEM97 C16orf54 PSORS1C1 RASSF9 CLASRP EXOSC6 ETV7 HNF1A ADH4 PTPRC MINAR2 S100B SMPD4 PGBDF UQCRC1 GPX7
OR52H1 LRIG1 DYNAP ZNF548 MKRN2OS CACNA1S EFCAB10 IHH IFITM10 MRPL2 PI16 MIOX ACTL8 CLRN1 DDB2 BBS1 RIIAD1 ZC3H7B DBH DUSP13B CXCR4 SAMD4B RXFP3 SYSRN CISH
SLC6A12 IBSP PLET1 DAO CAPN13 SLC25A31 IBA57 H1-6 IL2RG FAM81B MAMDC4 HIC1 ZNF281 IRX1 SMIM45 GRP ACOT1 HTR1B TTLL13 SCRT2 LRRC63 TRAF5 FUBP3 BSX TFPI
CCNB3 NUP153 RASAL3 FZD6 SLC45A3 TEK LTA4H ATP23 NPNT ELP3 HSD11B1 PPP1R14C LGI1 AWAT1 SLC22A9 MC1R S100A13 TGM1 SNRPF EFHB BPIFC PXT1 CD27 CPM SMIM43
MAP1LC3B SLA TRIM66 DHH FKBP1B CNR2 CLEC4D CLDN22 RHOXF2 RPAP2 ETF1 RASGRF2 PTPN22 KRTAP5-11 SLC23A3 RPUSD2 RAB5IF KIFC1 CFAP119 ZNF670 SNTN CHST1 TNFRSF9 UCP1 ADH6
C11orf91 IL37 ANKS4B NPFF LYPD1 GPR35 FYB2 SST LPAR5 TEX101 PCDHGA11 SCN2A DAB2 NOTUM EREG SNAI2 IFI6 CRYBA1 CCDC141 IL5 NMUR1 LAMA4 ADRB2 TPPP GABRR2
TGM4 CEP89 PARD3B TFAP2E CYP4Z1 OR52A5 IL1R1 ZDHHC15 ALPK2 TMEM204 ABCC3 OR56A5 ALX3 SHOX2 ACTMAP CYP3A4 CALHM3 ETV3L GP1BA TREML1 OR5P2 ABTB1 SEL1L2 EPN3 RAE1
UBE2U KLK10 SHOX TSHZ1 TMIGD2 CPLX4 IL21R TEX10 GAD1 ISLR SMC1B CACNA2D4 GDF6 ELAPOR2 PRR29 DKK1 GSTT2B ARHGAP27 CRYGA MCHR1 NUPR1 GREM1 CELF3 LRRC61 MARVELD1
TNNT2 IZUMO3 EPHA7 ANKRD50 CIMIP2B SLC26A4 LDLRAD1 GAD2 HIPK1 UPK3B IL16 QNG1 HNF4A SULT1A2 GREP1 TRIM55 GDPD3 CAPN11 TBC1D28 SLC67A1 FAM90A1 SUMO3 GPRC6A ITGA10 TPSD1
